Organism: Homo sapiens
Source: BioGRID ORCS
Library: Avana (CRISPRn, knockout, Cas9)
Format: Pool, negative selection
Genes scored: 17670
Analysis: CERES
Hit criterion: Score.2 (FDR) < 0.05
Study: Meyers RM (2017), PMID 29083409

Hits (1494):
TBC1D3C, RRM2, CHAF1B, RAN, RUVBL2, BUB3, SNRNP200, TXNL4A, RPL9, TBC1D3H, RPL37, CDC45, DPAGT1, RPL12, PSMA3, WDR82, CIAO3, SF3A1, PSMB3, RPL23, PSMA6, POLR2J, TUBB, PCNA, RPS11,
DBR1, RPS20, VPS25, EEF2, PSMD7, PRELID1, PLK1, ATP6V1F, PAFAH1B1, RPS28, CDC123, TARS1, RPS16, NIP7, TMED7, RPS29, PSMB5, CCT4, SBDS, DHX37, RPS19, MASTL, SNRPF, POLR3A, KPNB1,
EIF2S1, GINS2, BUD31, ATP6V0C, FARSB, RSL24D1, CDCA8, SPCS3, PRPF19, PSMA1, ANAPC11, SF3B5, RPS9, POLR2L, RACK1, AARS1, TUBGCP2, COPA, UBL5, ATP6V1B2, DONSON, AIRIM, CDC27, THAP1, SS18L2,
RPL27, GINS1, SRSF3, RPL24, ATP6V1A, POLR2I, RCC1, NUS1, LSM2, MYC, RPL18, POLR1A, RPL10A, POLR1C, RPA1, ALG2, CENPW, CDC16, EIF4A1, ETF1, PSMD14, SARS1, POLD3, XRCC6, KIF11,
LUC7L3, POLR3H, RPP21, SNAPC1, RPL11, EIF3A, SNRPD1, TIMM10, EIF3D, MED11, PPWD1, TRMT112, PSMB4, NCAPG, NEDD8, SF3A2, RUVBL1, TOMM22, NUF2, NDC80, PDCD2, MED30, RPS15A, SPC24, SF3B4,
NCBP2, TOP2A, YRDC, WEE1, XRN2, NUP43, SF1, FAU, HAUS1, TCP1, CDK1, DYNC1H1, DHDDS, ELOB, MCM5, RPL4, WDR43, RPL19, SRSF7, ESPL1, ARL2, SYS1, SAP30BP, PRC1, ANKLE2,
POLR2D, UTP4, LONP1, SRSF2, NELFB, POLE2, SMC2, COPB1, SCAP, POLR2C, DDX56, LRR1, POLR2B, SNRPB, SAP18, PWP2, TAF1C, RMP64, CTCF, PMPCA, RNGTT, RBM25, ORC6, TRAPPC1, QARS1,
CDK7, POLR3K, PSMD4, CDT1, FMC1-LUC7L2, YARS1, SNAPC5, DTL, SOD1, GEMIN5, RRP12, CCT3, CDC20, GPN2, WDR77, EIF3CL, RPL35, RPL36, TUT1, UBTF, YARS2, MMS22L, OSGEP, LTO1, UTP15,
SNRPA1, AURKA, NEDD1, PFDN2, SUPT6H, ECD, XAB2, BIRC5, CLNS1A, MTBP, SNRPE, RBM22, TRAPPC4, ZMAT2, DDB1, DAD1, PLA2G10, USP36, KIF18A, DDX49, CSTF1, TAF5, INTS11, RPS18, MTREX,
EIF3G, EIF3I, BRF1, HSPA9, NFS1, EXOSC8, WDR74, CNOT3, RACGAP1, VCP, EIF3B, BRF2, CDC7, EIF1AD, PRPF31, PSMB6, RPS14, MAK16, CENPK, RABGGTA, CKAP5, RABGGTB, RNPC3, AFG2B, RFC2,
CHMP4B, SRSF1, CHMP6, ZBTB11, MRPS21, ZPR1, SMG1, HAUS4, POLR3B, SMC4, H3C15, NOP58, DDX47, PELP1, CDC5L, PHF5A, NUP85, COPS6, CHMP2A, SUPT5H, RPL3, CPSF1, GPN3, SRBD1, POLR2E,
PABPN1, PSMG4, NUDT21, UBE2D3, PSMA5, PRPF38B, KTI12, GGPS1, CDC23, COPS5, EPC2, TAMM41, ELP3, NOP16, KIN, RPL7A, EIF2B3, COPB2, PRPF8, RPS24, RPL27A, RRN3, CHMP5, PDCD11, RPS3,
DNAJC17, LSM3, AURKB, ATP2A2, RAE1, INCENP, RPL8, DYNLRB1, NCAPG2, SNW1, SMC3, NOC4L, SMU1, DPH3, TRRAP, PPP1R8, RPL32, RPAP1, NOL10, DDX41, HYOU1, HDAC3, TSR1, MIS18A, HAUS5,
SFPQ, TINF2, FNTB, GPN1, RPS6, NIFK, HNRNPK, RPL37A, PPP1R2, PDRG1, PSMA2, TTC27, TAF6, CPSF4, PSMA7, SCFD1, MNAT1, XPO1, ISCU, KRTAP4-2, NARS1, POLR1E, WDR75, TPX2, RPLP2,
EIF3M, WDHD1, CWC22, URB1, GRPEL1, ACTL6A, SRP54, NCAPD3, PSMD3, MARS2, RPS13, PPA1, CENPA, RPS17, CDC42, FBL, ATP6V0B, INTS6, RPS25, NUP93, RPAIN, PCF11, MFAP1, BUD23, EIF3E,
RRM1, PPP4C, PPP1R15B, NOP9, DCTN5, CCNA2, SART1, MIS18BP1, CENPN, ELP5, EIF5, PMF1, SUPV3L1, DDX55, SSRP1, MTOR, BORA, WBP11, PUF60, NACA, HSPE1, SNU13, RPL14, CAPZB, RFC3,
NHLRC2, HARS1, CEP43, SEC13, MCM7, CLTC, ARIH1, CHERP, SDE2, NUP205, PCBP1, ARMC7, NMD3, PABPC1, RPN2, RAD21, KIF23, SPC25, KRI1, EMC3, HEATR1, ROMO1, NELFA, TONSL, CENATAC,
ZNF830, PPP1R12A, SF3B3, MOCS3, TAF8, NOC3L, MED26, ZNHIT2, SPOUT1, SLC39A7, GGTLC2, CHEK1, GUK1, RPS8, DHX8, POLR2F, SNAPC2, DDX10, RPS3A, UBR4, UNC50, PAK1IP1, CARS1, ATL2, MRPL53,
FOXD4, GTF2A2, VARS1, SNRPD2, HSPA5, DRAP1, ATP5F1B, NSA2, PRMT1, RPS12, PMPCB, RBM17, PES1, RBBP8, MRPL33, RPL23A, MAD2L2, TBL3, ST20-MTHFS, PRPF38A, PCBP2, YJU2, MRPL21, DHX33, TNPO3,
RPL26, SAE1, SRSF10, ATP6V1G1, SBNO1, KIF18B, PSMD6, ALDOA, HIRA, URI1, MED8, WDR18, NSMCE3, NOL9, KARS1, SRP14, MED18, NVL, RGPD6, RBM39, DHX15, CSNK2B, CHD4, NOP56, HNRNPH1,
SON, RPL6, DDX54, EEF1A1, MRPL43, WDR7, SNRNP25, TRNT1, UFD1, SF3A3, SF3B2, TIMM13, THOC5, RPL13, FCF1, SF3B1, TRAPPC3, TOMM40, ERH, RPL7, PDAP1, LSM7, RPL18A, CLP1, RNPS1,
INTS3, LYRM4, RPS27A, GINS3, SNRNP27, THOC3, NOTCH2NLA, HSD17B12, PFDN6, COPG1, RRS1, RPA2, CIAO2B, RPLP0, ESF1, CNOT9, CACTIN, HNRNPM, KRR1, CDAN1, NRDE2, RBM8A, NSF, BARD1, PRMT5,
RPP40, MARS1, GTF3A, PHB2, SACM1L, EIF3H, SLC7A6OS, NCKAP1, PSMD13, NOP10, PPAN, CHAF1A, USPL1, ELP6, COPZ1, SEC61A1, RPS2, SEH1L, DUT, RNMT, PHB1, PPIL4, RPN1, ISCA2, TARS2,
UTP3, RBBP5, ELP1, NOP2, SMNDC1, YKT6, OR4F4, PSMB2, TANGO6, RPA3, EMC7, ANAPC2, PPP2R1A, DYNC1I2, MRPL10, PTK2, POLR1B, SDHD, POP7, EEF1B2, POP5, EXOSC4, WDR5, RBBP4, GARS1,
ANKRD20A2P, TFAM, MCM4, COQ4, TRIAP1, GNL2, TIMELESS, ZNF468, SGO1, POLR3F, DCLRE1B, NCBP1, BYSL, AQP7, EIF2B4, DHPS, TFB2M, EIF5A, SSU72, CRNKL1, UBA2, SKP2, RSL1D1, CDIPT, POLD1,
POLR2A, RPP30, KRABD5, MSTO1, PPP2CA, MRPS23, IMP3, LSM8, CIAPIN1, TXN, UPF2, COG3, GTF2B, MED17, EXOSC6, NOP14, SLU7, INTS9, FEN1, SRRM1, DDX21, BOP1, VPS28, UTP20, PSMD12,
ANAPC4, H2BC11, ARCN1, URM1, NUP133, HNRNPC, NCAPD2, PRPF6, PTPMT1, XPO5, PPP1R10, UROD, TRAIP, HAPSTR1, INS, DARS1, LSG1, UBE2I, PSMA4, NOL6, EXOSC10, EWSR1, RPL34, UBE2M, NPLOC4,
ALG1, BANF1, EXOSC3, SOD2, EPRS1, CIAO1, ACTR1A, DDX23, ATP1A1, GTF2E1, SNF8, ATP5ME, SRCAP, BMS1, RUMY2, INTS1, MCMBP, TBCA, CRCP, HARS2, PSMC3, GET3, RPS15, LRPPRC, FERMT2,
NDUFS5, METTL3, SRFBP1, VMA12, IARS1, IK, DNAJC9, EIF2B2, HYPK, ALG11, SIRT7, LETM1, CFAP298, TP53RK, SRSF11, USP5, U2AF1, MMS19, MDN1, AFG2A, CCDC86, TERF1, SLC25A3, RPL5, ABHD11,
MED6, RIOK2, CRKL, RBBP6, CPSF2, NLE1, OLFML3, SYMPK, PKM, NUP155, COX17, AHCTF1, GINS4, RBAK-RBAKDN, RPS7, EXOSC7, RBM28, CUL2, NUBP1, SRP72, RPF1, SNRPG, ADRM1, ECT2, STX18,
ILK, DDX24, H2BC13, VHL, DENR, CENPH, BRIX1, POLR1H, FAM86B1, MRPL35, POLR2K, DDX27, CCND3, MST1, REV3L, ZMAT5, PTPN23, POLE, GSTT2B, ACTR2, YBX1, CCDC59, COQ2, SMN2, PAM16,
DCTN6, EMC1, MCM3AP, TARDBP, TUBG1, SMG6, RAD51D, CSE1L, EIF6, LCE1C, NUP88, PPP2R3C, CCNH, TICRR, MRPL27, GNB1L, MRPL57, ATP5F1D, GRB2, MRPS16, CDCA5, STRAP, ZNG1C, IFITM3, MED4,
CCT2, TIMM23, TOP3A, UBE2L3, ILF2, TRAPPC11, PRIM1, NOL12, NFYC, PRKRA, VPS41, WDR55, RPL17, TSG101, SEM1, THOC1, CDK6, TICAM2, XRCC3, TSEN54, VMA22, CCNL1, ZBTB35, NAA15, CTNNBL1,
VPS13D, BRK1, AHCY, OSTC, SASS6, NRBP1, NCAPH2, TAF7, U2AF2, CDK9, ILF3, WHAMM, BCLAF1, UBC, POLA2, SNRNP35, RBM48, RRP15, DYNLL1, PHF12, ZNHIT3, ATF4, HAUS6, PSMC6, UQCRQ,
SENP6, HMGCS1, DR1, SRP19, IPO11, DDOST, HLA-C, PRELID3B, EBNA1BP2, LINC03124, ISY1, JAZF1, WDR3, COPS3, OXA1L, MEPCE, NUTF2, KLC2, INTS4, PSMC5, MAT2A, NPM1, MRPL4, RAD51, SNRPC,
HSPD1, PSMD2, BRD4, SPTLC1, TACC3, POLR1F, FAF2, TBCC, IPO7, POLR2G, SART3, RTCB, CNOT1, PPARGC1B, ORC1, BDP1, ZNG1B, TRAPPC8, PREB, WDR1, DDX51, GOLGA8K, MRPL36, BAP1, TBCB,
NAA50, DMAP1, AQR, BUB1B, FBXO5, EIF4E, RTF2, NDUFA6, SNUPN, SPDYE2, CTDP1, TMED2, ZNF511, MLST8, SOX2, DNAJC8, TUBGCP4, WDR12, TERF2, KAT8, CSTF3, ELAC2, WDR25, SRP68, IMP4,
CCND1, GTPBP4, PRRC2A, PNN, AKIRIN2, CEP192, DDX46, CMPK1, NOB1, MRPL49, ELL, MRPS6, MEN1, MRPL38, EIF4A3, AFG3L2, RBM19, C19orf53, TSEN2, TUBB8, PTCD1, WDR54, POLR3D, CEP131, USP8,
VPS51, METTL16, COG2, NOC2L, MCM2, HINFP, XRCC5, OIP5, GET1, DSN1, MCM6, UBA3, POLG2, SMG5, RPSA, WNK1, SNRPD3, CCNB1, NDUFB6, THOC7, OR11H1, EXOSC5, NOM1, H2BC6, TTI1,
DNM2, ATP5MF, C3orf38, RIC1, RPE, PCID2, PPP4R2, TSFM, MYO1H, TAF1B, MRPS7, HAUS3, PRPF3, NUP62, ZFC3H1, COX7C, COX15, NXF1, DNAAF10, RIOK1, SEPHS2, DICER1, NAT10, GAPDH, SNAPC3,
AGAP6, CDC40, KANSL3, CEBPZ, CMTR1, DNAJA3, SRPRA, COX5A, HSCB, PAF1, GTF2H4, PPP1CA, RPL15, NDUFA11, TNS3, ARGFX, MRPL28, GTF2E2, RNF40, POLR3E, PNKP, PI4KA, PPP1R11, EXOSC9, RRP7A,
MRPS11, CUL1, TM7SF2, EMC4, SCNM1, MTRNR2L8, CYC1, SETD1A, FCGR1BP, GFER, DCTN2, RPS21, PPP1CB, MRPS14, HNRNPU, PAXBP1, MTPAP, INTS5, ZNF574, CWF19L2, ASB6, KHDC4, CLTB, EIF4G1, SNAP29,
KRTAP5-7, CTU2, NUDT4, PARS2, ATP5F1E, NUCLEOLIN, MRPS5, ANAPC15, FARSA, MRPS26, UQCC1, TUBGCP6, PDE4DIP, C11orf68, CYCS, VKORC1L1, CPSF6, EIF3L, TGS1, PRPF40A, PPA2, EP400, EIF2S2, EEF2KMT, YEATS4,
MRGBP, RPS5, ACHE, ZNF559, CDC37, DHX36, TEKT2, WARS1, H2AC13, PSMD1, MRPL14, GOSR2, CDC73, MRPS24, KMT2A, UQCRFS1, KAT5, ZNF492, CDK2, ANAPC13, SLC29A4, TUBA1C, TRIM49C, ANKRD36, HSP90B1,
MRPL34, NUP107, TMEM258, BCL2L1, SEC61G, PSMG1, UBR5, PLK4, STON1-GTF2A1L, VIRMA, HSF1, NDUFB8, MSRB1, ATP6V1D, NUDC, SNIP1, PIK3C3, ACTR10, BUB1, U2SURP, TFIP11, PPIA, MRPS10, RPLP1, DCTN3,
OR4N2, SRI, ARPC4, RPS19BP1, ATP6V1E1, EIF3F, NDUFA2, IPO13, ERCC4, WDR46, FRG2, TUBGCP5, RPS23, TNNT2, EXOSC2, GSPT1, NDUFB4, SEC63, CXXC1, RGPD2, TLCD1, IFITM2, GCN1, MED22, ANKRD11,
RPL31, COASY, CCT5, DTYMK, PRORP, ASF1B, MDM2, RPL38, CCNK, MRPL12, MRPL16, PSMC4, OR4F21, MIDN, EIF1, TWNK, TRIM9, PELO, PGM5, NDUFAF8, EPOP, DPPA2, POU5F1B, SUCLG1, MRPL45,
COG6, NHP2, AKIRIN1, PFN1, USP10, PRDM10, CCT8, MRPS34, PNPT1, MRPS28, NDUFS1, CNIH4, ABRAXAS1, UTP18, PSMB1, RFC5, CDK11A, INTS7, EIF2B1, RMI1, KIF15, RHOQ, RCC1L, EXOC3, MED9,
MED7, GPS1, BAZ1B, PTCD3, NAPA, HNRNPA0, ZNF407, TUBGCP3, TSEN34, WDR48, BCAR1, TTI2, XRCC2, MBLAC2, UQCRB, ZNF207, DDX42, CNN2, FIP1L1, TMA16, ZSWIM8, POLR3C, LENG8, GPAT2, RAC1,
CLSPN, RPP14, ZNG1E, SMARCB1, PIMREG, SPTSSA, EIF2B5, CRLS1, TTC1, MRPS18B, WBP1, CYP2A13, TADA2A, DDX18, ARF4, PPIH, SOX15, RARS2, CENPT, UBE2N, COG5, RBM42, DDA1, PHKG1, USP17L5,
UFM1, NDUFAB1, KLHL11, ABHD17A, H3C13, NDC1, TRMT5, TEPSIN, BRAT1, JMJD6, GBF1, CDC6, RBM14, C17orf58, DDX59, UBE2C, SARS2, ZC3H18, GTF3C6, RBM15, PPP1R7, ANAPC1, NUP160, NMT1, ZFP69B,
C8orf33, HSPA14, MOK, DOCK7, BUD13, ASF1A, ALG14, WWTR1, RPS27, TOE1, TIMM44, CPSF3, ST13, ACTR6, CHCHD1, HAX1, CCDC137, SNRNP40, SFSWAP, MRPL15, NPAT, MPHOSPH10, NPIPA1, GOLGA6L1, DDX11,
CENPP, STN1, UQCRH, DERL2, VPS18, RPL29, RAD17, INTS15, KANSL2, TRAPPC5, HMGA1, METTL17, UTP11, ABCE1, THAP11, STX5, GLE1, BRCA2, TLCD3B, COG4, NSD1, DOHH, RAB10, DDX19A, HMGCR,
ITGAV, NAA25, PALM2AKAP2, OTOP1, YY1, TUBE1, FAM25G, MAD2L1BP, CENPF, CCAR1, MGAT1, MAGOH, POTEG, SNRNP70, KCMF1, PSMG2, SNAPC4, NOL7, PTPN11, PEX11B, UQCRC2, UBA5, ALG1L1P, SETD5, ELOA3BP,
COG1, MRPL44, EFTUD2, PSMC2, DNAJC11, RTRAF, MRPL32, FDPS, EXOSC1, DDX20, SUGT1, TLN1, FBXO3, ZCRB1, HNRNPUL2, ZNF253, RPL41, COPS9, PLRG1, SLAIN2, RPL7L1, MRPL41, WDR38, WDR4, QRICH1,
LSM6, NDUFAF3, SGF29, POP1, H3C3, NAF1, H2AC4, CRIPTO, RFFL, NKAPD1, DNM1, CHORDC1, LIN37, PDE8B, SHQ1, BIRC6, OST4, TYW1B, RSPH10B2, ANKS6, MRTO4, TEAD4, TMEM127, UFL1, TBCD,
COA6, MMP17, CACNA1G, NAA35, NDUFB10, SIGLEC14, UPF1, JOSD1, 729574, WDR73, RANGAP1, MAD2L1, NDUFS3, LRRC37B, SERBP1, ZNHIT6, ORAI3, FTSJ3, MYBPHL, PDCD6, CINP, LINC02875, POLQ, PYROXD1, RPAP2,
DDN, MRPS25, H2BC4, NDOR1, VRK1, SEC61B, POLD2, IARS2, KRT10, STUB1, LSM11, PGAM1, SLC20A2, METTL14, HOMER3, SF3B6, DUSP22, CLDN6, EXOC5, CHMP7, LSM12, PSMB7, NCOA4, NOL8, RAB11A,
JPH4, TIMM22, SCD, CACNB3, E4F1, EEF1G, GOLGA2, C1orf74, LRP4, ERVW-1, RPL26L1, NPIPA5, ZNF317, PSME1, C1D, EIF4A2, H2BC3, MYH9, OTX1, ESS2, FAAP20, DPY19L2, CCDC78, PTPA, CHCHD4,
MRM2, FAM174C, TYW2, NKX2-5, MRPL22, KDM2A, ZNF695, TRA2B, FANCF, NUBP2, NEDD9, GPATCH3, LTV1, ZNF425, PLGLB2, CSH2, TPT1, SARNP, SYF2

Screen: Cell-essential genes in KNS-81
To identify gene hits at an FDR < 0.05, ORCS estimated FDRs for the CERES Avana dataset using customized gold-standard positive and negative sets of genes. The custom positive set included genes essential in at least 90% of cell lines in both the CERES Avana dataset (PMID:29083409) and the 10 lines included in Bertomeu et al. (PMID:29038160). The custom negative set included genes essential in zero cell lines from one of the two datasets and in <=10% of the other dataset.
Cells: KNS-81 (Glioma Cell Line)
Setup: Timecourse, 21 Days
Phenotype: cell proliferation
